Organism: Homo sapiens
Source: ChEA3 benchmark signatures
Content: genes that go up after a single transcription factor is knocked out, knocked down or overexpressed (GEO study)

Genes (299):
ALOX5AP, SGK1, CHCHD6, CCNC, CCL22, MKNK2, PURB, AP1B1, DHX40, L3MBTL4, MYB, GOLGA4, HADHB, NOL12, PLEK, TNFRSF1B, SLC30A1, CEP135, NHLRC2, TNFAIP3, FCER2, VOPP1, CLUH, PAPOLA, CYTH1,
SYNM, TIMM10B, EFHD2, SRRM2, STX11, RPS6KA1, APBA3, ADNP2, ZFHX3, TENT5C, ZNF438, PEA15, MTRF1, FTH1, DENND4A, FAM217B, CARM1, PPP1R15A, ID2, BRI3, SERPINB8, PTPN1, KMT2B, PRRT3, SNORD16,
LTA, CXCR5, RAB15, TIGD5, NEFH, PRPF6, UCK2, UTP4, CBX6, SNORD114-2, EHD1, UNC119, SRF, LRRC31, FYTTD1, TIMMDC1, PPFIBP2, IL4R, DMTF1, ZBTB46, LTB, SC5D, LACTB, TAX1BP1, RRP15,
IRAK2, CD1C, EEF2K, RAPGEF1, BCL3, MALT1, ARL8B, FBXL20, SIRPA, CARD9, PDLIM7, INPP5D, CD86, GALC, RIGI, A4GALT, METTL1, COL5A1, CD83, MAP3K11, ZSWIM4, CCND1, STEAP3, USB1, SLC17A9,
EPN1, IQSEC1, NFKBID, TNIP1, SYNPO2L, TYK2, AQP9, UBE2E2, TSSC4, TXNDC9, PLA2G4C, CCNYL1, INTS1, NOTCH1, ZSWIM1, SLC44A2, SLC45A3, CRIPT, STAT5A, E4F1, TGM5, IKBKE, KDM2A, DSCAM, MGA,
MCOLN2, SP140L, FASTKD5, CREBBP, PARP12, TCERG1, CCR7, RSPO2, DTX2, TMEM115, NFKBIZ, MTMR4, LRSAM1, PIP5K1A, TNFRSF18, HMOX1, VPREB3, NDC1, MYOM2, BCAR3, FLOT2, ZNF644, NCF2, PATL1, TNIP3,
FBRS, TRPV2, ACP4, PMM2, NOP16, KLHL36, AIRE, CXCL8, TRIP10, MAPK8, REL, AKAP13, SQSTM1, NFX1, MEF2D, SLC2A6, ZMIZ1, ARL5B, GAK, CD40, PEX11B, PPARG, LCLAT1, EEF1A2, NFKBIE,
CLEC16A, PES1, SOX9, AGK, TP53BP2, LRWD1, ISCU, ZNF14, CCNQ, CARD11, CGN, HCFC1, CD274, MAP7D1, CTSS, IL17RB, MOB3A, PIP4K2C, GATAD2A, BIRC3, SNAPC4, KBTBD8, IFITM2, GPR137B, ATG2A,
HINT3, CXCL10, HGS, GATM, PLP1, XAF1, SUSD5, PTGER4, PLOD1, SSTR2, INF2, PRKCD, PATE3, CCL17, CCDC28B, PUDP, LY96, CXCL9, GPRC5C, R3HDM1, XPO6, PI15, RNASEH1, ZZEF1, FSCN1,
GCNT3, CCNL1, DRAM1, VHL, ARMC8, LRP8, CAVIN2, KLF13, DDX19A, ITGA1, AP5M1, TXNDC5, NOLC1, FCRL4, ABCF1, LYSMD2, IRF1, LYRM2, SLC35A5, CFLAR, TFIP11, PIEZO1, DUSP18, RASSF4, FUT4,
DHX37, CLDN14, TEKT1, FTH1P3, POLR3A, MED16, ZMIZ2, CCND2, MAL, RIPOR1, BASP1, GBP4, DOHH, ARSK, PPP1R18, MT1F, NUP62, MMP7, NPC1, MVP, ANKRD13C-DT, DHRS13, SREBF1, KAT2B, EIF1,
NEK6, BATF3, CABLES1, WDR19, SYNE2, KCNE5, TNF, FAM13B, FJX1, NDRG4, CD69, CREBL2, NOL6, ITGB8, ITGA5, MUL1, ZNF263, RRAGC, REPIN1, ZNF165, HIVEP3, ARMC7, MT1E, TLE4

Experiment: STAT6 KD HUMAN GSE50588 CREEDSID GENE 2805 UP
